Gene set: 9-ING-41_J82
Species: Homo sapiens
Database: Harmonizome dataset Tahoe Therapeutics Tahoe 100M Perturbation Atlas
Description: 9-ING-41 perturbation in J82 cell line (Tahoe Therapeutics)
Set type: drug perturbation
Association: gene-drug perturbation associations by differential expression of gene following drug perturbation
Measurement: gene expression by RNA-seq

Increased expression (100):
GAPDH MT2A B2M ENO1 RPS6 RPS3 HSP90AA1 LDHA NDRG1 HSP90AB1 FTL RPS12 SERPINE1 GBE1 RPS8 ACTG1 RPL37A VIM SET HLA-B EIF1 TPT1 POTEF PABPC1 LOC102724023
S100A10 RPS17 RACK1 IFITM3 RPL12 RPL19 SQSTM1 ADM RPL26 DYNLRB1 RPL7 RPS23 CALM1 RPL32 RPL18 RPL36 RPL8 LIMA1 SLC38A2 RPLP0 PKM ANXA1 RPL37 RPS19 PTPRF
RPS2 RPS27 EIF4G2 ENO2 RPL10A UBC SPTBN1 RPL35A NQO1 PODXL TLE4 VDAC1 EEF2 TMSB10 MBNL2 SLIT2 PA2G4 VPS72 PDLIM5 RPS13 TUBA1B RPL35 CD59 KRT7 RPL28
INTS6 PLIN2 RPL9 RPLP2 RPS15 ASTN2 SON FLNB DSTN SEC61A1 HEG1 RPL5 IFI6 NEDD4L RPS27A SEMA3C RPS14 CALD1 RPL23 IFITM1 ANXA2 MKI67 HIVEP2 RELA HUWE1

Decreased expression (100):
IGFBP3 NALF1 FN1 HSPA5 EXT1 ABI3BP MT1X PTMA CALR PHACTR1 HSP90B1 NAMPT DLG1 PTK2 ASAP1 SIPA1L3 CANX PLCB4 B4GALT5 ELL2 TEAD1 ZMYND8 SMURF2 TMSB4X MARCKS
ARFGEF2 HLA-C F3 DCBLD2 SLC25A36 KPNB1 DPYD RLF CCBE1 HNRNPA2B1 DIAPH3 SULF1 CSE1L HMGB1 ADARB1 ABCA1 NF1 RRBP1 NIPBL SCD TBL1XR1 STAU1 PALM2AKAP2 CALM2 ANKRD11
TMEM41B SF3B2 NPEPPS SAMD12 MAP4K4 ZNF804A SMYD3 KDM2A COPB1 IARS1 FOSL1 CBFA2T2 PTPN12 MMP12 PRRC2B SENP5 RBM6 SEMA5A RNF168 LIMCH1 GNB1 ENOSF1 TRIM56 ADAMTS6 WNT5B
XPO1 GMPS OSMR DDX17 FAF1 AFAP1 TAX1BP1 RAD51B FOXP1 MATR3 PDS5A ASPM HSPA9 RPS21 ERO1A P4HB FAM193A INVS ACSL4 COL4A2 ZNF432 SDC4 LYPD6B RAI14 SRPK2
